# CFTR knockdown 96h HCC515

Organism: Homo sapiens
Source: Enrichr library L1000 Kinase and GPCR Perturbations
Set type: genes differentially expressed after knockdown, knockout, mutation or overexpression of the named gene
Resource: https://clue.io/

Up-regulated or higher (300):
AACS, ABCC9, ACE, ACSF2, ACTR5, ADAP2, ADIPOR2, ADRA1A, AKAP11, AKT2, ALG13, ALPL, ALS2CL, AP1AR, AP4E1, APOOL, ARRB1, ASF1A, ASIC3, ATP6V0E1, AURKC, AZGP1P1, BCL2L1, BCL3, BPESC1,
BRCC3, BRD8, C1orf216, C22orf31, C3orf36, C5, CADM4, CCT8L2, CD151, CDKL3, CFAP46, CHRNA10, CLDN10, CLSTN3, CNGB3, COBL, CPEB3, CREBZF, CSNK1D, CTAGE1, CTC1, CTDSPL, CXXC1, CYP2A7P1, CYP2U1,
CYSLTR2, DAPK3, DBNDD1, DCLRE1B, DCUN1D2, DDX18, DEFB4A, DHRS7B, DHX15, DKFZP547G183, DLX2, DNAAF1, DNAJB12, DOCK6, DPP3, DUS4L, DUSP14, DZIP3, EEF1AKMT2, EPB41L4A, EPCIP, EPHA7, ERCC5, ETAA1, EXOC2,
FAM182A, FAM182B, FAM193A, FAS, FBXL18, FBXL8, FCN3, FH, FIP1L1, FLAD1, GABPA, GCNT2, GLE1, GLO1, GMPPB, GNG4, GOLGB1, GPR75, GPR85, GPT, GRIK5, GSE1, GSTCD, GSTT1, H2AC17,
H2BC15, H4C7, HADH, HCRTR1, HDAC6, HEMK1, HERC2, HERC2P3, HES2, HLA-DOA, HLCS, HLX, HMG20A, HOXA6, HSPB1, HTR5A, HTT, HUWE1, HYAL2, ICE2, IDI2-AS1, IMMT, ITPA, JPH2, KCNA1,
KCNK7, KDM4C, KIAA0232, KIDINS220, KLF3-AS1, KLF6, KLK15, KRT1, KRT35, KRT8P12, KSR1, LATS1, LDHAL6B, LIG3, LIG4, LIM2, LINC00837, LINC01963, LMAN1, LOC100134713, LOC100287483, LOC100499177, LOC145678, LOC1720, LOC644450,
LPL, LTF, LYRM9, MAGEL2, MAP1LC3C, MAP2K5, MAU2, MCF2L2, MCM3AP, MCM3AP-AS1, MEOX2, MGAT4A, MGC4859, MIOS, MLL4, MMP27, MRNIP, MRPL18, MRPS11, MRTFA, MS4A5, MSI1, MTMR8, MVB12B, MYH15,
NBR2, NDUFB4, NEO1, NEUROD4, NISCH, NKX2-8, NOP16, NOS3, NR2F6, NXF3, OCEL1, OGFOD2, OPRL1, OR11A1, OR3A2, OR52A1, OR7C2, OVOL2, PACC1, PARG, PATZ1, PCDHB3, PCMT1, PDCD5, PDE6C,
PEX10, PGC, PIK3R3, PIM2, PKD2L2, PLLP, PML, PMS2P1, PNMA2, PNRC1, POLM, POU1F1, POU3F4, PPP2CA, PREPL, PRKD3, PSG11, PSME1, PTK6, PTP4A3, PVRIG, PVT1, QTRT1, RAB27A, RAB9BP1,
RAVER2, RBFA, RCHY1, RESF1, RFC1, ROBO4, RPF1, RPS29, RXFP3, SAMD9, SCRN3, SDF2, SEC62, SERPINA3, SIK3, SIRT6, SLC16A5, SLC25A12, SLC25A14, SLC39A9, SLC44A1, SMG8, SMIM14, SNRNP70, SNTG2,
SPARCL1, SPATA1, SPATA6, SRC, SRF, SYNGR3, TAAR2, TAGLN3, TBC1D19, TBCD, TBCE, TBX4, TDP2, TFAM, THAP9, TIGD6, TIMM17A, TLX2, TM7SF2, TMEM259, TNN, TRGV5, TRIP12, TRMO, TRPC5,
TRPM6, TSPAN32, TTLL3, TUBBP5, TUBGCP5, TUSC2, UBE2M, UBE3A, UGGT1, UNC5C, USP16, USP27X, VAV3, WARS2, WDR77, WRNIP1, ZC3H7A, ZFPL1, ZNF132, ZNF174, ZNF471, ZNF549, ZNF675, ZNF780B, ZSCAN31

Down-regulated or lower (300):
ABCD2, ABRAXAS2, ACAN, ACOT11, ACTL7A, ADAP1, ADCY1, ADGRE3, ALK, ANAPC10, ANXA13, ANXA2, APBA1, ARHGAP22, ARMC1, ASB8, ASMT, ASPM, ATG13, ATPAF2, B3GALT2, B3GNT4, BIRC5, BORA, BRS3,
C10orf88, CACNA1A, CACNA1I, CALML3, CAMK2B, CAMSAP2, CASP10, CASP4, CATSPERZ, CCDC25, CCDC40, CCDC69, CCKAR, CD160, CD44, CDK5R1, CEACAM3, CEP83, CES1P1, CETN1, CHRNE, CHST12, CLEC2D, CMKLR2, COL8A1,
COLQ, COX5B, CRADD, CRYGC, CSN2, CTNS, CUEDC2, CYP2C19, CYP3A43, DENND1C, DERL2, DIAPH1, DKFZP434A062, DLX4, DMP1, DNAJC22, DUSP9, DUX1, EDA2R, ENOPH1, EPB41L1, EPO, EPOR, ESPL1, ETV7,
EXOC6B, EYA2, FAM76A, FANCE, FBXO21, FGF16, FGF7, FGFR2, FOXN1, FUBP3, FUT3, FUT5, GAPDH, GAS8-AS1, GBP1, GCGR, GDF15, GHRH, GJA8, GJB1, GJB4, GLA, GLI2, GMCL1, GMEB1,
GNL3L, GPR25, GPR3, GRM8, GSN-AS1, GUCY1B2, GVINP1, GZMH, H3C7, HEYL, HFE, HIF1AN, HLA-A, HLA-C, HPCA, HYAL4, IFNA17, IFNA7, IGFBP2, IGHG1, IGKV1D-8, IL2, IL3, IL36A, INO80D,
INS, INTS8, INVS, IRF2, ITGA2, KCNAB3, KCNH6, KCNMB2, KCNV1, KEL, KIAA0408, KIF11, KIF15, KIR2DL5A, KLRC4, KLRD1, KRT32, KRTAP5-9, LGALS13, LHX5, LINC03124, LOC100129648, LOC100130741, LOC80054, LONRF3,
LRRC20, LRRC8E, LSG1, LUZP4, LYPD1, MAGEC2, MAP7D1, MAPK8IP2, MAPKAPK2, MAPKAPK5-AS1, MED15, MED4, MEPE, METAP1, MICAL2, MICALL1, MICOS10P1, MMP25, MORC1, MRTO4, MTMR11, MTNR1B, MYH6, MYOG, NAA16,
NCBP3, NDC80, NDUFB8, NDUFV2, NEMP1, NFAT5, NHLH1, NPR2, NRDE2, NTSR1, NUP160, NUP54, NUP85, OCA2, OFD1, OGG1, OGN, OR2B6, OR2J2, OR7E47P, OSBP, OSM, OXT, PARVB, PDE6B,
PDX1, PEG10, PGAP4, PHF20L1, PIDD1, POLB, POLR1B, POU6F1, PPARA, PPP4R3B, PRDM9, PRPS1L1, PRR11, PRRG1, PRSS1, PSMA1, PSMD2, PTGDR, PYGO1, QPCTL, RADX, RAI14, RAP2B, RDH8, RECK,
RERE, RFC5, RGSL1, RND1, RNF11, RPL6, RSPH6A, SAFB2, SCG2, SCLY, SCNN1D, SDHAF3, SDK2, SEMA4A, SEMA6D, SERPINI2, SH3BGRL3, SIGLEC5, SIX5, SLC25A37, SLC26A10P, SLC30A3, SLC38A7, SLC5A5, SLC9A7,
SLCO1A2, SLITRK2, SNTB2, SP2, SPART, SPRED2, SRP9, ST3GAL1, STK11, SUMO4, SYNJ1, SYNJ2, SYT5, TAF5, TAL1, TBL1Y, TBX2, TCL1A, TCL6, THOC5, TIMM10B, TM6SF1, TMBIM4, TNFSF11, TNK2,
TOX, TPGS2, TPST2, TPTE, TRAC, TRIM33, TRIM48, TRMU, TROAP, TRPA1, TRPC7, TTLL5, TUBA3C, TUBB1, UBB, WDR55, YJU2B, YLPM1, YWHAZ, ZBTB43, ZFP37, ZMIZ2, ZNF322P1, ZNF358, ZZEF1
